LJP009 HA1E 24H-saracatinib-3.33
Homo sapiens, Enrichr library LINCS L1000 Chem Pert

Set type: genes differentially expressed after treatment with a drug or compound
Resource: https://clue.io/

Up-regulated or higher (38):
SLC5A3, AQP3, CARMIL1, DUSP4, EMP1, RPS4Y1, ESR1, CCND2, CDC42, LAMP1, FOXJ3, PIK3R1, HMOX1, ZNF217, KRAS, SFN, RHOBTB3, PRAME, SMAD1, DCLK1, LYPLA1, CXCL8, CFI, WWP1, VGLL4,
PTDSS1, ECM1, ZMYM2, HOXB6, FRZB, H2BC12, MMP12, H2BC12L, IGL, PCDH9, STC1, REEP5, PLEKHB2

Down-regulated or lower (47):
- AMIGO2 (adhesion molecule with Ig like domain 2)
- ANXA3 (annexin A3)
- ASCC3 (activating signal cointegrator 1 complex subunit 3)
- BEX1 (brain expressed X-linked 1)
- C3 (complement C3)
- CALD1 (caldesmon 1)
- CCNA2 (cyclin A2)
- CD58 (CD58 molecule)
- CXCL13 (C-X-C motif chemokine ligand 13)
- CXCL9 (C-X-C motif chemokine ligand 9)
- CYB5A (cytochrome b5 type A)
- DLK1 (delta like non-canonical Notch ligand 1)
- DNTT (DNA nucleotidylexotransferase)
- EBP (EBP cholestenol delta-isomerase)
- ELF5 (E74 like ETS transcription factor 5)
- ENO1 (enolase 1)
- F5 (coagulation factor V)
- FASN (fatty acid synthase)
- FIS1 (fission, mitochondrial 1)
- GAS1 (growth arrest specific 1)
- GBP1 (guanylate binding protein 1)
- GSTM3 (glutathione S-transferase mu 3)
- HLA-DQA1 (major histocompatibility complex, class II, DQ alpha 1)
- HMGCS1 (3-hydroxy-3-methylglutaryl-CoA synthase 1)
- HSPD1 (heat shock protein family D (Hsp60) member 1)
- IGHM (immunoglobulin heavy constant mu)
- IL6ST (interleukin 6 cytokine family signal transducer)
- INSIG1 (insulin induced gene 1)
- KDELR3 (KDEL endoplasmic reticulum protein retention receptor 3)
- LGALS3BP (galectin 3 binding protein)
- LOXL1 (lysyl oxidase like 1)
- MYBPC1 (myosin binding protein C1)
- PLAGL1 (PLAG1 like zinc finger 1)
- PROM1 (prominin 1)
- PTGIS (prostaglandin I2 synthase)
- PYCR1 (pyrroline-5-carboxylate reductase 1)
- SLC1A3 (solute carrier family 1 member 3)
- SMCO4 (single-pass membrane protein with coiled-coil domains 4)
- SORBS3 (sorbin and SH3 domain containing 3)
- TNFSF10 (TNF superfamily member 10)
- TNNT1 (troponin T1, slow skeletal type)
- TPM1 (tropomyosin 1)
- TXNIP (thioredoxin interacting protein)
- VDAC1 (voltage dependent anion channel 1)
- WDTC1 (WD and tetratricopeptide repeats 1)
- XIST (X inactive specific transcript)
- ZBTB18 (zinc finger and BTB domain containing 18)
